Organism: Homo sapiens
Source: Enrichr library LINCS L1000 Chem Pert Consensus Sigs
Set type: genes differentially expressed after treatment with a drug or compound
Resource: https://maayanlab.cloud/sigcom-lincs/#/Download

Up-regulated or higher (243):
ABCA1, ABCG1, ADD3, ADGRG6, ADIRF, ADRB2, AHNAK, ALCAM, ALDH1A3, AMDHD2, AMIGO2, AMOTL2, ANKRA2, ANO1, ANXA3, ANXA4, APEX1, APOBEC3B, ARHGAP29, ATP5MC2, ATP9A, AXL, AZGP1, BACH1, BNIP3L,
BRD8, BTG1, BUB3, C2CD5, CALML5, CAV2, CBLB, CCN1, CCN2, CCND1, CCNG1, CCNG2, CD44, CD55, CDC42EP3, CDK19, CDK7, CDKN1B, CDKN1C, CEP68, CHIC2, CIRBP, CLDN4, COQ8A, CRIP1,
CSGALNACT1, CST1, CUL4B, CYTH1, DAAM1, DAPK1, DCLK1, DEPTOR, DGLUCY, DKK1, DNMBP, DSG2, DUSP4, DUSP5, DUSP6, EDN1, EEF1D, EFEMP1, EFNA1, EGFR, EGR3, EIF2S3, EIF3D, EIF3E, EIF3F,
EIF3H, EIF3L, EIF4A2, EIF4B, ELK3, EPCAM, ERBB2, F2R, F2RL1, FGF13, FHL2, FNDC3B, FOSL1, FOXO3, FSCN1, FST, FXR1, GADD45B, GALC, GCC2, GDF15, GPR137B, GRIA2, GRN, GSN,
GSTZ1, HBP1, HMGA1, HMGA2, HMGB2, HNMT, HSD17B8, IER2, IER3, IFI16, IFI27, IFI35, IFIT1, IFIT3, IFITM1, IFITM2, IFITM3, IGBP1, IGF1R, IMPDH2, INHBA, IRS1, ITGA6, ITGB4, ITGB5,
ITPR3, JADE2, JAG1, JMJD1C, KAT6B, KCNN4, KDM5D, KIF20A, KLF2, KLF6, KLHDC2, KLHL24, KRT23, LAMC2, LANCL1, LETMD1, LGALS1, LGALS3, LGALS3BP, LIMS1, LXN, MACF1, MAFF, MAGED2, MARCKS,
MARCKSL1, MDK, MET, MFAP2, MGLL, MLPH, MNT, MXI1, MYC, MYOF, NAP1L1, NBR1, NET1, NOP53, NPM1, NT5C2, NT5E, ORAI3, OSBPL1A, PCMTD2, PDGFC, PGLS, PHF3, PHLDA1, PIGP,
PLAT, PLAU, PLCL1, PLEKHA5, PLK2, PNRC1, POLD4, PTCH1, PTPN12, RAB40B, RBMX, RELN, RGS10, RIN2, RNF44, RNMT, RPL35A, RPL36, RPS25, RPS4Y1, RPS6KA5, S100P, SCUBE2, SERPINE1, SFRP1,
SLC16A6, SLC25A6, SMAD3, SMS, SMURF2, SORL1, SOX4, SOX9, SP110, SPOCK1, SPRY2, SQOR, SRPX, SRSF5, STAT6, TACSTD2, TCF7L2, TFPI, TFPI2, TGFB1I1, TGFBR2, TGIF1, THBS1, TIPARP, TM4SF1,
TNFSF10, TPM1, TRANK1, TRIB2, TSPAN4, TSPAN5, TXNIP, VEGFC, WDR13, WDR45, WEE1, WWTR1, ZKSCAN1, ZNF185, ZNF217, ZNF277, ZNF91, ZSCAN18

Down-regulated or lower (240):
AACS ABCB6 ABHD5 ACACA ACAT2 ADM AGO3 AGT AHCYL2 AK1 AK4 AKR1B10 AKR1C1 AKR1C2 AKR1C3 ALDOC ALG8 ALOX5AP AMD1 AOC1 AP2S1 APOC1 ARFIP2 ARG2 ARPC5L
ASNS ATG101 ATG4A ATP6V0B ATP6V0E2 AUNIP BAG2 BAG3 BCHE BNIP3 C1S C3 C4BPA CA2 CALCA CBR1 CBS CCND3 CDC25A CEACAM7 CEBPG CHAC1 CHI3L1 CHORDC1 CKS2
COPS3 CP CPE CSTA CXCL10 CXCL13 CXCL9 CYB5A CYCS DBI DDIT4 DDX39A DHCR24 DHCR7 DNAJA1 DNAJB1 EBP EED EMC3 ENAH EPHX1 ETF1 FADS1 FADS2 FAM162A
FASTKD5 FCER1A FGG FKBP1B FTH1 G6PD GATAD2A GCH1 GCLM GLRX2 GPI GPX2 GSTA1 HEATR3 HGD HIGD1A HILPDA HMGCS1 HMOX1 HP HSPA14 HSPA1A HSPA4L HSPA5 HSPA6
HSPB8 HSPE1 HSPH1 HYOU1 ICMT IDH1 IDH3A IDI1 IDO1 IFRD1 IGFBP2 IL13RA2 IL1RN IL32 INHBE INSIG1 ITGAE JMJD6 KIAA0232 KPNA2 KRT13 LCP1 LMO4 LPL LRP8
LRRC59 LSM1 MAP1A ME1 MLEC MLLT11 MMP12 MSMO1 MSRB1 MT3 MUC4 MYBL2 NACC2 NAT1 NFIL3 NIPA2 NME1 NRCAM NSF NUP58 P4HA1 P4HA2 PCDH17 PCDH9 PCK2
PCOLCE2 PEA15 PEG10 PFN2 PGD PGM1 PHGDH PIK3R3 PIR PLEKHB1 PLOD2 PNP PPME1 PPP1R3C PPP2R1B PRDX2 PRKAR2B PRPF4 PRPS1 PSAT1 PSMD1 PSMD12 PSME3 PTDSS1 RAB5IF
RAB6A RDH11 RGS2 RIT1 RNF6 ROBO1 RRS1 S100A4 S100A8 SAR1B SC5D SCD SCG2 SDF2L1 SEC13 SEL1L3 SELENBP1 SERPING1 SESN1 SLC16A1 SLC2A1 SLC2A5 SLC31A1 SLC35B1 SLC39A14
SLC3A2 SLC7A1 SLC7A5 SMCO4 SNRNP25 SNRPA1 SNX11 SPINK1 SPTSSA SQLE SRPRB SSR1 SUSD4 SV2A TATDN2 TDG TDO2 TEX2 TFRC THAP12 TIGAR TIMM17A TMEM176B TMEM70 TMX2
TOB1 TPST2 TRIAP1 TRIM36 TSLIG3A TSPAN13 TUBG1 TWF1 UBE2V2 UCHL1 UCHL3 UNC119B UNC13B VCPKMT XPOT

Set: OSI-027
